2-Acetylaminofluorene-30 mg/kg in CMC-Rat-Kidney-5d
Rattus norvegicus, Enrichr library DrugMatrix

Set type: genes differentially expressed in rat or human cells and tissues after a compound
Resource: https://ntp.niehs.nih.gov/drugmatrix/

Up-regulated or higher (285):
Abcb10, Abcc1, Abcc4, Abi1, Abtb2, Acp2, Acsl1, Adap2, Add3, Adipor2, Adora3, Agtrap, Ahdc1, Alcam, Alpk3, Anp32a, Arhgef12, Asic3, Asxl1, Atp2b1, Atp6v1a, Atp6v1c1, Atrx, Avpr2, Baat,
Bach1, Banf1, Bcr, Bend5, Bmpr1a, Bmpr2, Brd2, Bsg, Btg2, Ca2, Camk2g, Camk2n1, Capn15, Casr, Cavin1, Cblb, Ccdc86, Ccng1, Ccnt2, Cd47, Cdc42, Cdc50a, Cdk19, Cdkn1c, Chd4,
Chst10, Cib2, Cideb, Cisd1, Cisd2, Clcn1, Cldnd1, Clic2, Clp1, Copz1, Cpd, Cpne3, Creg1, Csad, Csde1, Ctsl, Cul3, Cul5, Cxxc5, Cyp2e1, Cyp4a8, Cyp51, Dapk1, Dcn, Ddx24,
Ddx6, Desi2, Dgkg, Dkc1, Dlgap4, Dnajb9, Dnajc3, Dusp2, Dusp6, Dyrk2, Ednrb, Egr1, Eif3a, Enpep, Enpp1, Ephx2, Eps8, Espn, F5, Faap24, Fndc3b, Fos, Foxa3, Fth1, Fyttd1,
G0s2, Gadd45a, Galm, Galnt2, Gapvd1, Gda, Gdf15, Ghdc, Glod5, Glul, Gpatch8, Gpr21, Gsta2, Hand1, Hao2, Hectd1, Hip1, Hipk2, Hmga2, Hrg, Hspa5, Id2, Id4, Ier2, Igfbp3,
Igfbp5, Il6st, Inhbe, Ints13, Ipmk, Irf2bpl, Itm2c, Jade1, Jmjd1c, Junb, Kcna2, Kdm5b, Klf4, Klf6, Klf7, Klf9, Kmt2e, Kmt5a, Lamp2, Lman1, LOC682217, Lrig3, Lrp6, Maf, Mag,
Magt1, Man2a1, Map3k12, Mecom, Med1, Mef2a, Mgat3, Mgll, Mgst1, Mmp2, Mpp1, Mrpl18, Mrpl45, Mrps5, Msi2, Msl2, Mtdh, Mtmr9, Mxd4, Myo9b, Nf1, Nfib, Nlgn2, Nptxr, Nr2f2,
Nsmaf, Nt5e, Nup214, Oxr1, P4ha1, Paics, Palm2akap2, Pals1, Papola, Pck1, Pcmtd2, Pdlim5, Pdpk1, Pecr, Pgap2, Pgap6, Phlda1, Plagl1, Plpp3, Pnrc1, Popdc2, Ppargc1a, Ppp3ca, Ppp4r3a, Prelid1,
Prkaa2, Prkar2a, Prlr, Prodh2, Psma4, Psmd4, Ptprj, Pts, Pum1, Pxmp4, Qki, Rab8b, Rabl6, Rai14, Rasa1, Rassf5, Rbm25l1, Rbms3, Rbsn, Rcor1, Rnf166, Rnls, Rpp14, Rps17, Rrp7a,
Sars1, Sc5d, Scd2, Scn4a, Secisbp2l, Sert1, Sertad2, Sfxn5, Slc25a30, Slc4a1, Slc4a4, Slc7a9, Spon1, Spop, Spp2, Srrm2, Stat3, Stt3b, Sult1c2a, Dst, Syt17, Tacr1, Tcf4, Tdrd3, Tmed7,
Tmed9, Tnf, Tob2, Top1, Tor1aip1, Tpp1, Trappc5, Trib1, Trio, Trrap, Tsc22d2, Tsc22d4, Tsn, Txnip, Ube2b, Ube2g1, Ube2g2, Usp2, Usp7, Utp3, Uty, Vapb, Vps51, Wbp1l, Wdfy1,
Wdr37, Wipf1, Ybx1, Yme1l1, Zbtb7a, Zdhhc20, Zeb1, Zfp36, Zfp36l1, Zfp462

Down-regulated or lower (315):
Aadat, Abca2, Abhd14b, Acaa2, Acad8, Acadm, Acox1, Acp5, Acsm2, Acss2, Acy1, Adi1, Agrn, Ahcy, Aifm1, Akr1a1, Akr7a3, Aldh6a1, Alkbh3, Ankib1, Ankrd13c, Anpep, Anxa1, Ap2m1, Apcs,
Apoe, Apoo, Arl2bp, Arl8b, Armc10, Arpin, Atp1b1, Atp5f1d, Atp5mc1, Atp5mc2, Atp5mc3, Atp5pb, Atp5po, Atp6ap2, Atrnl1, Bag1, Bkgd, Bri3, Bud31, C13h1orf115, C18h18orf32, C1qbp, Calm2, Calm3, Cbs,
Cd63, Cd74, Cdipt, Cela1, Cib1, Clk4, Clta, Cltc, Cltrn, Cmbl, Cmpk1, Cmtr1, Cnppd1, Cnpy3, Coa5, Cops9, Cotl1, Cox19, Cox5a, Cox7b, Crtap, Cryab, Cryz, Csrp1, Ctbp1,
Ctsh, Cuta, Cxcl12, Cyb5a, Cycs, Dcxr, Decr1, Defb1, Dio1, Dnpep, Dpp4, Dpp7, Dram2, Dusp3, Eef2, Efr3a, Egf, Eif4a1, Eif4g2, Epcam, Esd, Ethe1, Etnk1, Ezr, Fbln5,
Flna, Fmo1, Folr1, Fuom, Furin, Fxyd2, G6pc1, Gabarap, Galnt11, Gatm, Glb1, Glyr1, Gpx3, Gstp1, Gstt3, Guk1, Gyg1, Haao, Hcfc1r1, Hebp1, Hexa, Hk1, Hmgn1, Hmgn3, Hnmt,
Hnrnpm, Hsbp1, Hsd11b2, Hspa8, Hspe1, Iah1, Ibsp, Immt, Ip6k1, Itpa, Ivns1abp, Kdelr1, Kgd4, Kiaa1191, Klk1b3, Pnp, Krt7, Lamp1, Lamtor1, Ldha, Ldhal1, Ldhb, LOC690109, Lrp2, Lrpap1,
Ltbp4, Maf1, Mbd3, Mdh2, Mesd, Mgp, Micos10, Mif, Mpc1, Mpnd, Mrfap1, Mrps16, Mrps23, Mrps33, Mrps35, Msrb1, Myh9, Nat8f3, Ndufa5, Ndufb10, Ndufb5, Ndufb8, Ndufs7, Nfe2l2, Nherf1,
Ninj1, Nme2, Nnt, Npc2, Nrep, Nudt16l1, Nudt4, Odc1, Osgin1, Oxa1l, Pabir1, Pacc1, Pah, Pbld1, Pcbp1, Pccb, Pgam1, Pgk1, Phpt1, Pitpnb, Pkig, Pklr, Plac8, Plau, Plbd2,
Plpbp, Pmpca, Pnpla2, Polr2f, Prdx1, Prdx2, Prkg2, Psat1, Psmc4, Psmd2, Psme1, PTHR1, Pttg1ip, Pyroxd2, Rab11a, Rab29, Rack1, Rap1gap, Rbis, Rbm39, Rbp1, RGD1561181, RGD1564906, Rida, Rnasek,
Rnf19a, Rnpep, Rnps1, Rpl10, Rpl10a, Rpl12, Rpl23, Rpl29, Rpl39, Rpl6, Rps11, Rps15, Rps3a, Rps6, RT1-Da, Rtl8a, S100a4, Samm50, Scamp2, Scoc, Sdcbp, Sdf4, Sdhb, Sdhd, Sec11a,
Sec31a, Selenof, Selenop, Serp1, Skap2, Slc19a1, Slc22a1, Slc22a18, Slc22a2, Slc25a10, Slc25a3, Slc37a4, Slc3a1, Slc48a1, Slc6a8, Slc7a12, Smad5, Smim7, Snw1, Snx3, Sod1, Sostdc1, Sparc, Spcs3, Spp1,
Sptbn1, Srsf5, St3gal6, Stmn1, Sub1, Sumo3, Sypl1, Tagln2, Taldo1, Tbca, Tff3, Thnsl2, Tln1, Tmem134, Tmem14c, Tmem50a, Tmlhe, Tns1, Tomm22, Tpt1, Trappc1, Trappc6a, Trim28, Tspan3, Tst,
Tubb4b, Txndc15, Ugdh, Umod, Upb1, Uso1, Vdac2, Vdac3, Vps29, Wbp2, Wdr83os, Wfdc2, Xylb, Xylt1, Zfand6
